Organism: Homo sapiens
Source: Harmonizome dataset CMAP Signatures of Differentially Expressed Genes for Small Molecules
Set type: small molecule perturbation
Association: gene-small molecule associations by differential expression of gene following small molecule perturbation
Measurement: gene expression by microarray

Increased expression (100):
- SIRPA (signal regulatory protein alpha)
- NKIRAS2 (NFKB inhibitor interacting Ras like 2)
- ORAI2 (ORAI calcium release-activated calcium modulator 2)
- NPDC1 (neural proliferation, differentiation and control 1)
- CTDSPL (CTD small phosphatase like)
- MAP3K4 (mitogen-activated protein kinase kinase kinase 4)
- CDH3 (cadherin 3)
- ZNF562 (zinc finger protein 562)
- MAPKBP1 (mitogen-activated protein kinase binding protein 1)
- ORC3 (origin recognition complex subunit 3)
- EP400 (E1A binding protein p400)
- MRC2 (mannose receptor C-type 2)
- TMPRSS15 (transmembrane serine protease 15)
- TMED7 (transmembrane p24 trafficking protein 7)
- CIC (capicua transcriptional repressor)
- PTPN7 (protein tyrosine phosphatase non-receptor type 7)
- PHTF1 (putative homeodomain transcription factor 1)
- PPM1F (protein phosphatase, Mg2+/Mn2+ dependent 1F)
- LENEP (lens epithelial protein)
- TNS2 (tensin 2)
- ADA (adenosine deaminase)
- CD47 (CD47 molecule)
- MUC5AC (mucin 5AC, oligomeric mucus/gel-forming)
- SEPHS1 (selenophosphate synthetase 1)
- XDH (xanthine dehydrogenase)
- DELE1 (DAP3 binding cell death enhancer 1)
- SH2B1 (SH2B adaptor protein 1)
- NFATC2IP (nuclear factor of activated T cells 2 interacting protein)
- GJB3 (gap junction protein beta 3)
- IDH3G (isocitrate dehydrogenase (NAD(+)) 3 non-catalytic subunit gamma)
- CNDP2 (carnosine dipeptidase 2)
- GSTA1 (glutathione S-transferase alpha 1)
- ZNF552 (zinc finger protein 552)
- PACSIN3 (protein kinase C and casein kinase substrate in neurons 3)
- AGPAT2 (1-acylglycerol-3-phosphate O-acyltransferase 2)
- FAM13A (family with sequence similarity 13 member A)
- MAPKAPK2 (MAPK activated protein kinase 2)
- POLD4 (DNA polymerase delta 4, accessory subunit)
- HACD1 (3-hydroxyacyl-CoA dehydratase 1)
- RHOT2 (ras homolog family member T2)
- IRGQ (immunity related GTPase Q)
- SOCS3 (suppressor of cytokine signaling 3)
- LOC647070
- STAT6 (signal transducer and activator of transcription 6)
- NOL6 (nucleolar protein 6)
- TBC1D9B (TBC1 domain family member 9B)
- ATXN2L (ataxin 2 like)
- CIZ1 (CDKN1A interacting zinc finger protein 1)
- INO80D (INO80 complex subunit D)
- LMNA (lamin A/C)
- TRIM33 (tripartite motif containing 33)
- PLSCR3 (phospholipid scramblase 3)
- PSG6 (pregnancy specific beta-1-glycoprotein 6)
- WIZ (WIZ zinc finger)
- CRTAP (cartilage associated protein)
- PEX26 (peroxisomal biogenesis factor 26)
- PAPPA2 (pappalysin 2)
- PARP6 (poly(ADP-ribose) polymerase family member 6)
- TBC1D4 (TBC1 domain family member 4)
- CACTIN (cactin, spliceosome C complex subunit)
- OR1F1 (olfactory receptor family 1 subfamily F member 1)
- MB (myoglobin)
- FAM153A (family with sequence similarity 153 member A)
- IGFALS (insulin like growth factor binding protein acid labile subunit)
- TSC1 (TSC complex subunit 1)
- PLPBP (pyridoxal phosphate binding protein)
- NINJ1 (ninjurin 1)
- TCP11L1 (t-complex 11 like 1)
- GSK3A (glycogen synthase kinase 3 alpha)
- CPLANE2 (ciliogenesis and planar polarity effector complex subunit 2)
- RYK (receptor like tyrosine kinase)
- ZBTB22 (zinc finger and BTB domain containing 22)
- DCLRE1C (DNA cross-link repair 1C)
- CTSF (cathepsin F)
- TCF20 (transcription factor 20)
- ITGB4 (integrin subunit beta 4)
- MAPK8IP2 (mitogen-activated protein kinase 8 interacting protein 2)
- EMD (emerin)
- EHD1 (EH domain containing 1)
- CAPN10 (calpain 10)
- PFDN4 (prefoldin subunit 4)
- ADCY3 (adenylate cyclase 3)
- NOC4L (nucleolar complex associated 4 homolog)
- CAMK2B (calcium/calmodulin dependent protein kinase II beta)
- HECW1 (HECT, C2 and WW domain containing E3 ubiquitin protein ligase 1)
- SUN2 (Sad1 and UNC84 domain containing 2)
- MRTO4 (MRT4 homolog, ribosome maturation factor)
- KLF12 (KLF transcription factor 12)
- NXPH3 (neurexophilin 3)
- ENOSF1 (enolase superfamily member 1)
- CAV3 (caveolin 3)
- PDS5A (PDS5 cohesin associated factor A)
- SLC6A13 (solute carrier family 6 member 13)
- SETX (senataxin)
- MIER2 (MIER family member 2)
- EEF1D (eukaryotic translation elongation factor 1 delta)
- CSF1 (colony stimulating factor 1)
- GPR137 (G protein-coupled receptor 137)
- CCNE1 (cyclin E1)
- GPR107 (G protein-coupled receptor 107)

Decreased expression (99):
RAMP3, MOGS, SRP54, PCNP, ABL1, BRPF1, TSG101, SPINT1, LRPAP1, XPC, RSL24D1, CEBPZ, CCNT1, MX1, CRY1, PIK3C2A, TWIST1, CDC42SE1, LRRC37A3, DECR2, GATAD2A, LGMN, EVL, CROT, BCL9,
GPATCH3, VIPR1, RAB9A, BLM, TXNDC15, TCEAL9, ASAP1, ZNHIT3, MTHFS, MPP1, FANCG, SLC39A14, CHCHD3, MAFG, EEF1AKMT3, ALDH9A1, POLR1G, BYSL, TUFT1, GPS2, ABHD3, INTS9, UNG, MYL12B, SLC25A24,
GFOD1, SRP19, CHORDC1, C6orf47, RUFY1, PRR7, ARHGAP5, NUP43, PXMP4, KPNA4, C1R, RBBP5, IFNA17, QDPR, RPS27A, RBM4B, SERINC1, POLR1E, FOXD1, LBR, PPAN, CLCF1, YY2, NIPSNAP2, MCUB,
COPZ1, MRGBP, THAP4, SUZ12, BAG2, SERTAD2, GPRC5D, AATF, ITM2C, FURIN, CPOX, GTF3C4, KIF3B, WDR43, RFPL3, ANAPC1, METTL25B, FAM174C, MICU2, COQ2, ACYP1, SMG8, TMEM123, PLCD1

Set: 4,5-dianilinophthalimide-578
